Mifepristone-300 mg/kg in Corn Oil-Rat-Liver-5d
Rattus norvegicus, Enrichr library DrugMatrix

Set type: genes differentially expressed in rat or human cells and tissues after a compound
Resource: https://ntp.niehs.nih.gov/drugmatrix/

Up-regulated or higher (274):
Aanat, Abcb6, Abcc2, Abtb2, Acaa1b, Acsl4, Acta2, Adam10, Adh4, Adi1, Adora1, Adra1b, Adra2b, Afg3l2, Agt, Ak3, Akr1a1, Akr1c14, Akr1d1, Akr7a3, Alas1, Anapc2, Aox1, Ap2m1, Apoa1,
Apoa2, Apoe, Arg1, Arhgap8, Arpin, Arrdc1, Asic3, Atp5pb, Atp5po, Atp6v1a, Atp7b, B3gnt7, Banf1, Bkgd, Bsg, C17h6orf62-ps1, C3, C4bpa, C8b, C9h2orf69, Cavin3, Cc2d1b, Ccdc47, Ccng1, Ccr5,
CES5, Cfi, Chrna1, Cidea, Clic2, Clu, Cmc1, Copb2, Copz1, Cox19, Cp, Cpb2, Creg1, Ctsd, Ctsl, Cxcl9, Cyb5a, Cyp1a1, Cyp2c6, Cyp3a18, Cyp3a23-3a1, Dao, Degs1, Dhrs1, Dhrs3,
Dmgdh, Dusp2, Dynll2, Ebpl, Eci3, Eef2, Eif2s1, Epcam, Ephx1, Ethe1, Fam3a, Fbp1, Fh, Fkbp1a, Fmo1, Gatad2b, Gclm, Gda, Gdf11, Gdf15, Ghdc, Gna15, Gpx2, Grhpr, Grin2c,
Grpel1, Gsr, Gsta2, Gstm1, Gsta3, Hexa, Hmox1, Hpn, Hprt1, Hrg, Hspb8, Hspe1, Ibsp, Insig2, Irak1, Isyna1, Katnbl1, Kcna2, Kmt2b, Lamp1, Leng9, Lgals8, LOC100125365, LOC302085, Manba, Mat1a,
Mbd3, Mbl1, Med25, Mif, Mobp, Mrpl17, Mrps5, Mst1, Myh9, Ncln, Ndufa5, Nedd8, Ninj1, Nit1, Nme2, Nol3, Nptxr, Nqo1, Nudt7, Oas1k, Odc1, Orm1, Osgin1, P2rx2, P4hb,
Pabir1, Paics, Pbld1, Pecr, Pelo, Perp, Pgam1, Pgap6, Pgrmc1, Pip5k1c, Pirb, Plg, Pold4, Pon1, Ppm1f, Ppp2r1b, Ppp4r3a, Prdx1, Prdx2, Prps1, Prpsap2, Psma1, Psma2, Psma4, Psma5,
Psma6, Psmb2, Psmb3, Psmb4, Psmb7, Psmc1, Psmc2, Psmc4, Psmc5, Psmd11, Psmd13, Psmd2, Psmd3, Psmd4, Psmd5, Psmd6, Psmd9, Psme1, Psme4, Ptgis, Ptpn7, Pts, Pxmp2, Rab11a, Rai14,
Ran, Rbbp7, Reep6, Rex1bd, Rexo2, RGD1564906, Rheb, Rida, Rnf10, Rrp7a, S100b, Sar1b, Sccpdh, Sdf4, Selenbp1, Sephs2, Serf2, Serpina10, Serpina3m, Serpini2, Sert1, Shmt2, Slc22a18, Slc39a4, Slc3a2,
Slc48a1, Slc7a12, Slc7a7, Slco1a1, Slpi, Smad5, Smpd1, Sod1, Sod2, Sparc, Spc24, Spon2, Sult1b1, Sult2a1, Sumf2, Tacr1, Taldo1, Tcea3, Thnsl2, Tln2, Tmbim6, Tmem134, Tmem14c, Tmem205, Tpsb2,
Trappc6a, Trnt1, Ttn, Tuba1b, Txn1, Ubqln1, Ubr4, Ugdh, UGT1A6, Ugt2b15, Unc5a, Upb1, Usp14, Usp5, Vom2r40, Vps29, Vps33b, Vps51, Wbp2, Wdr45, Ywhag, Zeb1, Zwint

Down-regulated or lower (326):
Acaa2, Mrpl15, Lrp1, Jtb, Htra1, C1qb, Sec11a, Urah, Map2k5, Avpr1a, Fcgrt, Atp5f1c, Ang, Gstt3, Rps20, Cdc50a, Fads2, Acp2, Selenop, Dgat2, Spp2, Dpyd, Cpn1, Oaf, Baat,
Serpina11, Alb, Hnrnpm, Adtrp, Pccb, Cyp4f6, Cycs, Dio1, Pkdcc, Fcna, Manf, Pgrmc2, Nrep, Tmed7, Pmvk, Tsc22d1, Rcl1, Pdia3, Ankrd13c, Apoc1, Rack1, Ndufb8, Atp5mf, Zfand6, Nfe2l2,
Glul, Acadm, Ldhal1, Tcp1, C4bpb, Rbp1, Itpa, Slc25a25, Ephx2, Cyp1a2, Hacd2, Pklr, Abhd2, Kdelr2, Serpind1, Cyp2c22, Tubb4b, Carhsp1, C1qc, Creld2, Kdelr1, Gnmt, Fetub, Ier2, Cyp2e1,
Nupr1, Phb2, Rps8, Ctsh, Babam2, Sypl1, Etfb, Laptm4b, Nt5e, Nlgn2, Plac8, Cideb, Gck, Acads, Rps15, Abi1, Comt, Cd302, Hadhb, Slc66a2, Hp, Aldh3a2, Mtch2, Sumo3, Ccl6,
G6pc1, Rnase4, Acly, Dctn5, Ldha, Ubl3, Mgat4b, Tsku, Prg2, Pck1, Fmc1, Cela1, SULT1C1, Macrod1, Stt3b, Selenow, Urod, Rpl12, Nr1h3, Gnpnat1, Ammecr1l, Ca3, Sdhd, Hspa5, Dnase1l3,
Rarres2, Cmpk1, Rpl32, RT1-Da, Cd74, Swi5, Prodh2, Cyp7a1, Rps6, Lypla1, Apoa5, Rdh11, Fth1, Isca2, Ubl4a, Ostf1, Rpl39, Pigr, Tm4sf4, Fkbp11, Tmed9, Prdx4, Popdc2, Alad, Zfp36l1,
Bckdhb, Rab29, Gucy1b2, Cib2, Slc10a1, Pemt, Uqcrh, Acy1, Prlr, Adh1c, Pnp, Cd36, Fads1, RGD1561181, Rpl10, Lamtor4, Igfbp3, F10, Pacc1, Lcat, Mogs, Mcee, Plk2, Pld2, Plekhb1,
Sigmar1, Itih3, Plpp3, Adipor2, Csrp1, Abcb11, Echdc1, Acat1, Rps10, Scp2, Pgk1, Slc38a3, Cd1d1, Mxd4, Sult1a1, Ivd, Ugp2, Dnpep, Acox1, Prodh1, Snrnp25, Pmpca, Marchf6, Slc22a1, Rpl10a,
Rps3a, Qprt, Calm2, Hsd17b10, Rpsa, Mtarc1, Rnf128, Ehhadh, Crym, Mrps35, Vkorc1, Serp1, Sdhb, Rpl21, Rps17, Vegfa, Decr1, Fabp1, Mfsd2a, Stac3, Rps19, Acadl, Sc5d, Ndufa3, Psmg1,
G0s2, Aadac, Ndufb5, Anapc11, Ftcd, Aadat, Slc2a2, Fabp7, C1s, Cdh1, Gars1, Ppp1r3c, Eif5, Lamtor2, HSD3B, Ei24, Klkb1, Srd5a1, Atp5mc3, Pdia5, Gbe1, Rps11, Asgr2, Cpt1a, Uxt,
Tat, Hspg2, Gc, Serpina3c, Uba2, Rpl23, Slco2b1, Mrpl28, Slc16a1, Mrpl16, Acsl1, Stat2, Cyp17a1, Dexi, Tmem150a, Kynu, Mpc1, Hacl1, Mpst, LOC120101643, Atp5f1a, Mvd, Vtn, H1f0, Ndufb11,
Adhfe1, Hsd17b6, Reln, Cdo1, Txnip, Cth, Lipc, Itih4, Dpys, Pitpnb, Gne, Slc19a2, Tmed10, Micos10, Slc22a7, S100a9, Tmem256, Nsdhl, Ahcy, Hao2, Acadvl, Cyp2c11, Tyrobp, Ces1e, Dcxr,
Rpl6, Fasn, Ypel3, Tmem50a, Bri3, Chchd3, Erlin1, Pdia4, Fmo5, Dram2, Samm50, Npc2, Glod5, Hsd17b2, Crot, Pah, Slc6a13, Alas2, C9, Apcs, Cxcl12, Ece1, Prph, C1qa, Acss2,
Eef1b2
